Organism: Homo sapiens
Source: Enrichr library RNAseq Automatic GEO Signatures Human
Set type: genes differentially expressed between conditions of a GEO RNA-seq study

Up-regulated or higher (250):
LDHB, RIMKLB, SLC1A1, GFRA1, AMIGO2, MAN1A1, PTPN3, NNT, CDH16, TGOLN2, KCTD3, TTC28, ATP6V0A1, CHRD, AIF1L, MFAP5, TRIM2, GSR, DAPK1, ZDHHC23, ATP11A, NUP50, TMEM178B, STX3, GOT1,
AQP1, SLC6A15, SLC17A1, SASH1, ACSL4, GABRQ, AMMECR1, SAMTOR, PPT2, ADGRL2, SCD, UGT2A3, NOSTRIN, COBLL1, ATP8A2, EPHA4, PKHD1, FRAS1, SPP1, ADAMTS1, ANXA4, LRRC1, ATP10D, MFAP3L, STUM,
G3BP1, LAMB1, SRM, MET, ST6GALNAC6, ATP6V0E2, PTPRD, UGT2B7, IVNS1ABP, SESN3, FTH1, SLC26A2, B3GALT5, HK1, TRIM24, CYP4F11, MPC2, SERINC5, EFHB, CDYL2, SPX, KCND3, WWTR1, LIMCH1, TRABD2B,
HNF1B, ACSS2, SOAT1, VLDLR, EIF4EBP2, DHCR24, EVC, CD24, PFKM, SNX29, ARPP19, SAMD5, KCNJ15, NUS1P2, BCL2, NCR3LG1, GOLPH3, FUT4, DNM1, SLC16A7, PDZK1, ATP1A1, TM4SF18, STK32B, STRADB,
SYNE2, CRMP1, PFKFB2, SEMA3C, SLCO4C1, SLC30A7, TPK1, PPP6R3, LPGAT1, PCNA, GUCY1B1, BCO1, CDHR1, RAPGEF5, SLC3A1, TRHDE, ABHD2, NEU1, TFCP2L1, TMEM245, BPNT2, RMND5A, PCSK5, SGK2, CLEC4E,
OGDHL, SLC36A4, MSI2, GDA, NEK4, ABCA12, PARD6B, NDN, SLC34A2, FXYD2, SPON1, LBR, TLCD4, ARSL, TMEM64, MITF, ZBTB38, USH1C, PTTG1IP, DBI, FADS1, TMBIM6, APPBP2, HLA-DMB, PDK4,
NNMT, PCDH20, ITGB3, RAB3B, SNU13, SEMA5A, KLHDC7A, HNF1A, DLGAP1, ARSB, CRYM, CYB5A, CYFIP2, HSPA12A, GPRC5B, STXBP4, PTPN13, COMMD8, SV2A, PPP2R3A, VCAN, TCTN3, SHISA2, ST6GALNAC4, CYS1,
GNPTAB, CHST9, TMT1A, NBEA, NPC1L1, PYGL, GJA1, B4GAT1, PPARGC1A, ABCC4, PRKCA, RNF128, ST3GAL4, OXCT1, FGFR1, CYP4V2, GAS2L3, FGA, SLC25A30, PIWIL4, ALDH1A1, CRYZ, JADE1, TRO, AKR1C3,
SPNS2, GNAI1, HOOK1, FGB, SEMA4D, PDPR, LAMC1, CAPZA2, OSGIN2, SLC6A6, FURIN, CDH6, SPTLC3, RASGRF2, DHCR7, CDC42SE2, FGFR4, CNDP2, OSTM1, MALL, MFSD2A, NR1H4, SLC16A10, HOGA1, ASRGL1,
SYT13, ATG2B, GABARAPL1, ANKRD34B, EIF4E3, P3H2, FKBP4, MFN2, G6PD, SHISA9, STK39, PCCA, KCNC3, NRBP2, FAM107B, ADAMTS3, RAB15, KIAA1191, CGNL1, CLDN2, UGT1A6, MTCL1, CTDSPL, GPI, COL11A1

Down-regulated or lower (250):
ABTB3 ACTB ADAM15 ADAMTS14 ADAMTS9 ADGRF1 ADM ADRB2 AKT1 ALOX5AP ALS2CL ANXA1 ANXA6 AOX1 APOL1 APOL2 ARHGAP21 ARHGAP31 ARHGAP40 ARK2C ARRDC1 ARRDC3 ASS1 B4GALT5 BASP1
BAZ1A BICD2 BIRC3 BMP1 BST2 BTN3A2 C1QTNF1 C1R C1S CALR CASP7 CAVIN1 CCDC80 CCDC9B CCL2 CCL28 CD40 CD68 CD82 CDA CDC42EP3 CDK14 CDKN2B CFB CH507-42P11.8
CHST15 CKB CLDN11 CMPK2 CNIH3 COL16A1 COL1A1 COL8A1 COXFA4L3 CRYBG2 CSF1 CSF3 CTSB CTSE CTSS CXCL1 CXCL16 CXCL6 DCBLD2 DDIT4L DDX60 DDX60L DEFB4A DENND5A DUSP1
DUSP10 DUSP5 ECE1 EDN1 EFNB1 EFNB2 EPSTI1 ERAP2 ERO1A ETS2 F3 FAM20C FAM3C FHDC1 FN1 FRMD3 FSTL3 FUT8 G0S2 G3BP2 GALNT5 GANAB GBP1 GBP2 GBP3
GBP4 GJB2 GLIPR1 GNAI2 GRB10 GYS1 HDAC9 HMGA1 HOMER2 IFI16 IFI27 IFIH1 IFIT1 IFIT2 IFIT3 IFNGR1 IGFBP3 IGFBP4 IL32 IRAK2 IRAK3 ISG20 ITPRID1 KCNN4 KHNYN
KRT19 KRT5 KRT7 L1CAM LAMB3 LAMC2 LCN2 LIFR LMNA LYPD1 MAP3K5 MAP4K4 MESD MMP14 MMP7 MT1L MUC4 MX2 MYH9 MYL9 MYO1B NBL1 NFKBIA NOLC1 NOS2
NR3C2 NT5C3A NUB1 OAS1 OAS2 OASL OGFR OPTN P4HA2 PARP14 PCK2 PDLIM4 PDLIM7 PDP1 PERP PGBD5 PI3 PLAT PLAU PLAUR PLK2 PLXNA1 PMEPA1 PPP1R15A PRDX4
PSD3 PSMB9 PTGES PTPRJ PXN QPCT RAC1 RAPGEF3 RASSF4 RHBDF2 RHOC RIGI RRBP1 RSAD2 S100A6 S100A9 SAMD9 SAMD9L SAT1 SCARA3 SDC4 SEMA3B SEMA4B SERINC2 SERPINB1
SERPINB6 SERPINB7 SETD7 SF3B2 SH3BGRL3 SIPA1L1 SLC25A37 SLC43A3 SLC6A14 SLPI SOCS3 SOD2 SRGAP2 ST14 STEAP4 STX12 TACSTD2 TAP1 TFPI2 TGFB2 TGFBI THBD THSD7A TLR2 TMEM132A
TNFAIP2 TNFAIP3 TNFRSF10D TNIP1 TPM4 TRIB2 TRIM22 TSC22D1 TSPAN1 TSPAN18 TUBB3 TUBB6 TYMP UBE2L6 USP18 VEGFA VNN1 VNN3P VSTM2L WDR1 WNK4 XAF1 XDH ZBP1 ZNF83

Set: Hnf1 Critical Epididymis Epithelium GSE76377 1
Study: GSE76377
